# CRCGN014_HEPG2_3H:J18

Organism: Homo sapiens
Source: Harmonizome dataset Carcinogenome Chemical Perturbation Carcinogenicity Signatures
Set type: small molecule perturbation
Association: gene-small molecule perturbation associations by differential expression of gene following small molecule perturbation
Measurement: gene expression by L1000 assay

kepone 21.2 um perturbation at 3 h in HEPG2 (Carcinogenome)

Increased expression (171):
NFKBIA, HSPA1A, FOS, EGR1, UBQLN2, CXCL2, P4HTM, PPARG, H2BC12, JUN, TERT, BAG3, ZFP36, DDIT4, RRS1, SHB, GADD45B, KIFBP, FOSL1, HERC6, HSPA1B, ATF3, PTGS2, UBE2L6, FOSB,
TRAPPC6A, TRIB1, FCHO1, GHR, DYRK3, IER2, RAI14, IER3, NR3C1, EPHA3, PPP1R13B, CEBPD, NFIL3, PPP1R15A, CORO1A, NR1H2, HEBP1, PEX11A, IER5, TRIM13, HTRA1, DUSP6, RTN2, SOCS2, ADGRG1,
PTK2B, KLF6, CLDN14, GPRC5D, DNAJB1, HOXA10, IL1B, LOC102724023, CTSD, PELI1, ICAM1, CIAO3, TESK1, PRR15L, MYBL1, ABCC5, HMGCR, IFNAR1, INPP1, PLA2G4A, MAFF, CBR1, TSC22D3, PRKCD, BTG1,
LPL, PTMS, DDX50, FUT1, CHN1, LRIT1, HSPA6, LYN, PIK3CA, H2BC3, BARX1, PTK2, PNRC1, PTPRK, DENND1B, MAMLD1, SUPV3L1, GADD45A, TBPL1, DGKB, NOTCH1, IPO13, BUB1B, ERI3, C2CD2L,
ARL4C, BTBD2, ALAS1, GDI1, KLF2, TCEAL9, NVL, CCNA1, CYSLTR1, POU4F3, MYNN, THSD4, PTCD2, GAS6, CAPN1, ZNF140, DEPP1, SH3BP5, GJD3, BACE1, GARRE1, CCKAR, KCNK1, HOXD10, NNAT,
CD55, MEST, MOCS1, FBXO28, CRABP2, STK10, KLHDC3, JCAD, SLC27A3, H2BC9, CNPY3, NR4A1, H2BC4, DUSP5, TNFAIP3, BFSP1, ATP11B, BPHL, TIPARP, SCN8A, PLSCR3, EGR3, BAX, H2BC14, ADIRF,
CEP15, MYC, TAF13, IGFBP5, CPSF4, HPCAL1, BHLHE40, FAM13A, TCFL5, RTL8C, H1-4, ZNF804A, TIMP2, NUDT9, SDC1, HABP2, LPAR3, INSIG1, DUSP4, SREK1IP1, CRIP2

Decreased expression (151):
PCNA, HAT1, SLC7A5, BLCAP, ETFB, ABCB6, B4GAT1, UBE3C, FASTKD5, SLC35F2, CDC20, CCNB2, TXNRD1, CD58, PROS1, DHRS7, GET1, LDHD, CD320, ERBB2, PLOD3, LBR, DNMT1, KLHL21, HSD17B11,
IDH1, TARBP1, MACF1, COG7, HACD3, ZNF586, TXLNA, OXA1L, IGF2R, MLEC, ST6GALNAC2, TLCD3A, P4HA2, PGM1, YTHDF1, IQGAP2, CNDP2, PCBD1, LSM6, LGMN, PKIG, ACOT9, SPAG4, PIP4K2B, HEATR1,
STMN1, CTR9, BDH1, MVP, CHPT1, GNAS, DSG2, POLR1A, MAP4K4, SKIC2, USP6NL, HDAC1, DAG1, UGDH, TM9SF3, CLTC, FBXO7, EED, BCL7B, PARP1, GAA, PGAM4, CRYZ, DHX29, HDAC2,
ABL1, TRIB3, NISCH, CDK4, CRTAP, ATP6V1D, PACSIN2, RPS4Y1, XPNPEP1, ERO1A, SEC61A1, GLOD4, CCNB1, TBC1D16, KDM1A, HMOX1, TOP2B, STUB1, SLC22A5, SDHB, ZDHHC6, PRCP, PCK2, PIGH, SLC5A6,
FAM168B, NAT10, MRPS7, SACM1L, ALDH1A1, PSMD2, MAP3K4, GTF2A2, SLC35B1, NAP1L4, LARS2, CDC123, PRDX1, GALE, SMARCD3, TRAPPC4, NOP56, ATP13A2, KCTD7, EPB41L2, FUCA1, JARID2, CYTH1, SNRPB, TBX2,
CSE1L, RBM14-RBM4, AKR7A2, WASHC4, PYCR1, ADO, MYLK, GNA12, ATG9A, PSMB3, MPZL1, PAXIP1, MARCKSL1, KHDC4, CCT7, PLIN3, STARD3, PLEKHJ1, TCTA, CASP3, NCK2, GRWD1, RDH11, NLRP2B, NASP,
WDR37
